Gene list: GSE164874 5 V 1 PREDNISOLONE HUMAN
Species: Homo sapiens
Database: Enrichr library RummaGEO DrugPerturbations 2025
Study: GSE164874
Set type: genes differentially expressed after treatment with a drug or compound
Resource: https://rummageo.com/

Up-regulated or higher (454):
A2M, ABHD2, ACTG2, ACTN1, ADAM12, ADAM23, ADAMTS9, ADAR, ADGRA3, ADGRG2, ADGRG6, ADGRL3, AFF1, AFF2, AFF3, AKAP12, ALCAM, ALDH1A3, ALDH1L2, ALDH2, ANKH, ANKRD1, ANKRD44, ANO6, ANOS1,
ANTXR1, ANXA1, ANXA2, ANXA3, ANXA5, APLP2, ARHGAP20, ARID5B, ASNS, ASPN, ASS1, ATF3, ATL3, ATP10A, ATP1B4, ATRN, AXL, BACE2, BACH2, BEND6, BGN, BHLHE40, BICC1, BOC, C1R,
C1RL, C1S, C3orf70, C5orf15, C6orf89, CA7, CACNG5, CAMK1D, CARS1, CBFB, CCDC3, CCDC47, CCDC80, CCN2, CDH11, CDH6, CDKN2B, CFB, CFH, CFI, CGNL1, CHSY1, CKAP4, CLIC4, CLMP,
CLU, CNTN1, COL11A1, COL12A1, COL1A2, COL3A1, COL4A1, COL5A2, COL6A3, COL8A1, COL8A2, COLEC12, COPZ2, CPE, CREB3L2, CREBL2, CSRP1, CTHRC1, CTSB, CTSO, CYBRD1, CYP1B1, DAB2, DCBLD2, DCLK1,
DDAH1, DDR2, DERL1, DHX34, DNAJB6, DNAJB9, DNM3, DPYSL3, DSE, DSEL, DUSP12, DYNLT3, EBF1, EBF2, ECM2, EDNRA, EGFR, EIF4E3, EMP1, ENC1, ENOX1, EOGT, EPHA3, EPHA4, EPHA7,
EPS8, ERAP2, ERG, ERRFI1, ESYT2, ETV6, EXT1, EXT2, F2R, F2RL1, FAM114A1, FBLN5, FBN2, FGF18, FHIP2A, FHL2, FIBIN, FILIP1L, FKBP14, FKBP5, FLII, FLNB, FLRT2, FN1, FNDC1,
FNIP2, FOSB, FOSL2, FOXC1, FOXC2, FOXP1, FOXP4, FRMD6, FSTL1, GABARAPL1, GADD45B, GALNTL6, GAS2, GASK1B, GATA6, GDF7, GFAP, GFPT2, GJA1, GLB1, GLG1, GLIS3, GNS, GPR107, GRAMD2B,
GRB10, GRIN3A, GXYLT2, HAPLN1, HBEGF, HDLBP, HIPK1, HLA-B, HOMER2, HOXB7, HOXB8, HOXB9, HOXC8, HSPA5, HTRA1, IARS1, ICMT, IDS, IER3, IFI16, IFITM1, IGFBP7, IL1R1, IL1RAP, IL6ST,
INHBE, ISM1, ITGA11, ITGA4, ITGAV, ITGB1, ITGB8, ITGBL1, ITSN1, JAK1, JUN, JUND, KCNE4, KCNH8, KCNJ6, KCNMA1, KCNS1, KDELR3, KIF26B, KIF3B, KIF5C, KIRREL1, KLF10, KLHDC10, KLHL4,
KLHL5, KRT18, KRT80, LAMB1, LAPTM4B, LGR4, LGR5, LMOD2, LONRF2, LOX, LPAR1, LPIN1, LRFN5, LRRC17, LTBP1, LTBP3, MAF, MAML2, MAN1A1, MAP1B, MAP3K7CL, MAPK1, MARCKS, MATN4, MBD4,
MCL1, MEST, MFSD1, MGP, MICAL2, MKX, MLEC, MMP14, MPZL1, MTDH, MTHFD2, MTURN, MXRA5, MYCBP2, MYH10, MYH9, MYL12A, MYO1B, MYO1E, NAP1L3, NCR3LG1, NEBL, NEDD9, NEXMIF, NHS,
NIBAN1, NLGN4X, NNMT, NOL6, NRP2, NT5E, NTRK2, OPTN, ORMDL3, OSBPL10, OSMR, P4HA3, PALLD, PAPSS2, PARVA, PDE3A, PDIA3, PDIA5, PDIA6, PDPN, PDZRN4, PEA15, PERP, PIEZO2, PKP2,
PLOD2, PLP1, PLPPR2, PLXDC2, POGLUT3, POSTN, PPP3CA, PRDM16, PRICKLE1, PRKAR2B, PRKD2, PROS1, PRRX1, PRSS12, PRSS35, PSAT1, PTN, PTPRG, PTPRM, PXDC1, RAB15, RAB23, RAB30, RAB31, RAI14,
RASGRP3, RCAN1, RCBTB2, RFTN1, RGS4, RGS5, RHOJ, RHOU, ROBO1, RORA, RUNX1, S100A10, SACK1G, SAMD4A, SCAF1, SCD, SDC4, SEC23A, SEC31A, SEL1L3, SEMA3C, SEMA5A, SERPINE1, SERPINF1, SERTAD4,
SFRP4, SFXN3, SFXN5, SGK1, SH3BP5, SH3D19, SHCBP1, SHISA3, SIPA1L1, SIRPA, SLC1A3, SLC1A4, SLC20A1, SLC39A14, SLC39A6, SLC40A1, SLC41A1, SLC5A3, SLC7A11, SLFN11, SMIM14, SMOC2, SNAI2, SNX3, SOCS3,
SORT1, SOX2, SPARC, SPINT2, SSC5D, SSR3, ST8SIA6, STAT3, STK17B, STK32A, STT3A, STX6, SULF2, SUSD5, SYNM, SYT12, SYTL5, TAC1, TACC1, TAGLN, TENM3, TERF2IP, TES, TGFB2, TGFB3,
TGFBI, THBD, THBS1, THBS2, THBS3, THSD4, TIMP2, TIMP3, TLE4, TM4SF1, TMED10, TMEM200C, TMEM26, TMEM43, TMTC2, TNFRSF10D, TNFRSF19, TNFRSF1A, TNMD, TNNC1, TNS3, TOX, TPBG, TPM1, TPM4,
TRAK2, TRIB1, TRIB3, TRIL, TRIM22, TRPS1, TSC22D1, TSLIG3A, TSPAN2, TSPAN5, TTC39B, TTL, TXNDC5, UAP1, UBE4A, UGCG, UNC5C, VANGL1, VCAM1, VCL, VSNL1, WLS, WNT16, XPOT, ZIC1,
ZIC2, ZIC4, ZNF521, ZNFX1

Down-regulated or lower (760):
GNB3, CILP, C4orf46, PCGF3, MLLT3, COL6A6, TTI1, MEGF10, SLC49A3, OAS1, RPAIN, CHD7, MYO10, ANKRD44, CLN6, GOLGA6L9, GPRIN3, PRL, TDO2, EDA, LGALS12, PDE1C, LRRC14B, CDK8, WDR27,
ADGRB1, LMOD3, GVQW3, ZSCAN2, SRGAP2, CCNL2, CHRNG, LARP4B, DMD, NRCAM, SIAH3, COL5A3, TMCC3, TRMT9B, FYN, SMPX, MRAP2, C21orf58, FBXO10, TLN2, BDH1, TRIM63, KCNS3, DBNDD1, GPC3,
RYR2, PDE9A, NBEAL2, ST6GAL1, TRPC6, CDCA3, CAPN3, SCAPER, SPRR2F, ITGB6, CECR2, ENPP6, AKAP1, RASSF3, SSRP1, ZNF692, EZH2, KCND3, CAV3, RMND5B, DCP2, PIK3R1, FZR1, SHISA6, RASD2,
TNNI2, ENDOD1, CHRND, RAC2, PAFAH2, SULT4A1, PLBD1, CACNA2D1, SEMA6D, ACVR2B, TMEM131L, PTGDR2, ADGRG5, GRIP2, HOMER2, MRPL45, WDR59, CXCL10, TUBA4A, NOA1, IL3RA, AKAP8L, KCNH5, NOX5, EPHA6,
MSTN, EYA2, CHRM1, FOXD3, P3H2, PRSS56, KIF21B, DNAJC5, HIF3A, PECR, CBFA2T3, TBC1D8, MTSS1, ANGEL1, POLE, KRT40, EHHADH, PKP1, MROH7, CSMD2, MEF2A, NPIPB3, DAZL, SLC25A37, OGG1,
MB, PRKAA2, CXCL12, IGSF11, SCN7A, AMPD1, L3MBTL1, ZNF169, RINL, SH2D5, MTMR4, TRIM54, NR6A1, RMND5A, SCARA5, POTEB3, MYOT, EMP2, IFIT1, HHIP, CDH19, PPM1L, ENPEP, FBXW7, TDP1,
SEMA3G, LRIG1, NR2E3, SLC5A1, HEYL, RPE65, MTERF2, CDC25B, HTRA3, TMEM86A, TMEM116, MYH8, PRKAG3, MEIOC, BEST3, PEX2, CKM, GABRB3, NKAIN1, MYMX, SYK, ABCG1, LTA4H, BTN3A3, CD247,
BCCIP, ZNF266, CLTCL1, ASB16, EZR, PXDN, STAC3, FRMPD1, U2AF1, PAPLN, ZNF891, SMTNL1, KLHL41, LHX4, UGT3A1, BCL11A, SMYD1, CHRNA9, GREB1, ARHGAP4, AASDH, ZBTB18, NRK, ONECUT2, PTPRD,
CLASRP, ALPK3, THG1L, BCORL1, RBM24, REC8, NEFM, DAAM1, AGAP9, JPH1, AASS, CHRFAM7A, SLIT3, RPL12, TTLL3, NTF4, SNCG, LENG8, ZNF620, PTTG1, INKA2, CRYZL1, TTYH2, RSPO1, FITM1,
ZNF536, NCOA1, NSD2, PSME1, GMPR, GGTA1, PRXL2A, KIF16B, COBL, ADAMTS16, COLGALT2, MAMDC2, MLIP, NKG7, RYR1, GOLGA8B, ZCCHC4, MYH14, STOX2, NEDD4L, CPVL, KHDRBS3, DISP1, ANKFN1, KBTBD11,
RPS7, TARS3, AKR1B1, RBFOX2, GADL1, RPL11, FAM110A, EDN3, ATP2A1, CHST1, DACH1, AIF1L, LUC7L3, ABCA1, TNNT2, CSMD1, SPG21, MAPDA, PABIR2, IGDCC3, HMGA1, TEF, SRRM1, PBX1, RAG1,
GABRB2, ZNF394, FNDC5, RPUSD4, LYPD6, NPEPPS, SLC25A26, CFAP20DC, NACA, LIAS, SASH1, NPNT, UCP3, TMEM47, TRIM71, GLUL, C1QTNF3, ALDH4A1, KREMEN1, RGL4, CRTAC1, NAV2, PLXNA2, MYO18A, SLC47A1,
ACCS, STK31, MYL6B, ABAT, MYL1, KIRREL2, C1QA, POU6F2, TSPAN33, CYP27C1, EXD3, ARGLU1, OR1I1, MUSK, HJV, NBPF20, OSBP2, C1orf105, KLF5, POLR2J3, ENTPD2, F11R, F8, GJD2, NKAIN4,
PAX3, SPG7, SCN9A, TOMM20, KLHL31, UBE2V1, FXR1, LRTM1, NEIL1, RPL26, LMO7, ZNF7, SHANK1, TECRL, CDON, ZAP70, APLNR, SLC2A4, PLEKHH1, CCDC85C, USP54, ARK2C, FREM2, ZNF207, TDRP,
MYLK3, PALMD, MCF2L, FAM217B, TBC1D1, PSEN2, DCN, LRRC3B, ASRGL1, POU2F1, PFKM, USP6, RGMA, MAP3K14, FGD4, SP140, CD37, PDHA1, FZD4, CCNJ, CLEC11A, SMARCC2, PKHD1, MEOX1, PRKCB,
KCNN1, CACNG1, TBX3, STC1, LYPD6B, ZFP3, PITX2, RD3, ACACB, ANO5, ESRRG, ATP8B4, KATNBL1, SEC14L5, TRAPPC6A, STAT5B, TPD52L1, CXXC4, VSTM4, ASB4, SLC2A12, PAX7, SLC13A4, CACNA1S, ZNF562,
ARPP21, IL1RAPL2, TP63, SPARCL1, FGF10, SULT1C4, PLCG1, COL23A1, EVA1C, PTGR3, RXRG, HDAC1, CACNA1E, ZNF883, DEPP1, CPLX4, CREBZF, RPRM, LBX1, SFRP2, RPL14, MAP4K4, MIMS2, KANK4, PGGHG,
PLCE1, STK26, DSPP, NPRL3, EIF3D, TSHZ3, WNT2B, GNG11, KLHL23, NANOS1, ZNF586, MKRN3, SEPTIN4, SORL1, SORD, POLG2, NONO, NTNG2, MYBPC2, FOXD4L5, E2F8, EGFL8, RALGPS2, ABCC9, PRDM11,
NLRP4, TELO2, NDRG2, FRMD4B, DCT, CNGA3, UBXN1, LUC7L, ZNF496, CLASP1, FMNL3, MEF2C, FILIP1, NNAT, BLCAP, RSKR, PDE6B, CHKB, FSTL4, MTA3, SPIDR, BDH2, NR3C2, TMEM169, ACKR3,
AGAP4, PHYHD1, DOCK9, BMF, BCL7A, KDM1A, ADAMTS17, SIM1, NELL2, RBFA, MAGEB10, HNRNPA1, PM20D2, PDGFA, SMTNL2, PALD1, LRRC39, TNNT3, SLN, DNAH17, PGA4, IGSF22, SMOC1, HSPB3, KY,
MYPN, ZNF789, SLC15A2, GSTA4, PPP1R9A, POLA2, UBE2G2, HEY2, ADAM33, SLCO3A1, TIMELESS, TNIK, ENTREP1, TCEA3, SERPINE2, DRC4, IGDCC4, PEG10, C2orf92, ACADL, KLHL14, MYC, TCEAL5, PLAAT1, MAB21L4,
SFXN2, CAPN6, ERBB3, COL25A1, SOX6, NKAIN2, TMEM131, CDCA7L, ABRAXAS1, PHF6, ABCG2, COL21A1, BCL11B, ENPP4, HPSE2, SLC22A31, TMEM120A, EIF4E2, SLC29A1, MYH7B, DCAF16, ARHGAP15, B3GALT2, FIGNL1, PCDHGB7,
GTF2IRD1, FGF9, FOXRED1, SOX13, KLHL13, MRPS5, UXT, CELF2, WSCD1, EPB41L5, CDCA7, PRIMPOL, KIF24, MYF5, IRX5, SPAG6, ECHDC2, SEMA3D, PPARGC1B, COL2A1, TFCP2, EPHB1, POTEE, PTPN2, HOXC11,
ADAMTS20, PDE1B, TNFSF4, OR2H2, POLR1D, SINHCAF, LIN28B, RSL1D1, MYF6, SATB1, REEP1, CHRNB4, FAM78A, RNFT2, C3orf62, RPL35, ZNF195, MAMSTR, SEMA4D, MYO16, CD34, GRK5, CRPPA, UBE4B, NDUFA10,
SCLY, MYLK4, PANK1, CCDC197, SRSF5, TMTC1, GIGYF1, PGM5, BLM, NASP, AMER1, TMOD1, CDH15, RTL1, MRLN, ICOSLG, RPS15A, AMOT, EPB41L3, PRKCQ, ZBED2, ACOT11, ZNF831, RRAGD, AFDN,
DAPK1, NRARP, CHAF1A, MACROH2A2, PAX2, WDR44, DHRS7C, PRKCSH, MYLK2, PI15, OLA1, KCNN2, NOL3, FBN3, C3orf52, SLCO1A2, CAMK2A, SCN4A, ZBTB7C, EMX2, PPFIBP2, MYH13, FGFR4, SPON1, HEY1,
RPL5, SMARCC1, AFAP1L1, GATM, SNAPC3, CTDSPL, RBMX, SYTL3, SLTM, EML6, CASZ1, TSPAN15, ITGB3, UBE3D, ZNF211, EIF2B5, PRSS8, JAM2, ZNF385C, BRINP2, SEPSECS, SVIL, GRAMD1B, C15orf40, HOOK1,
ABLIM2, TACC2, EPCIP, FUS, TBX1, MZF1, TBX15, SLC7A2, MAT2A, DNAAF3, SFPQ, TMEM132C, ZNF558, TMEM170A, TRIM55, AKR1C1, IGF2BP1, EGF, PAAF1, TSPOAP1, NR1H3, PPARGC1A, PGA5, BTRC, AKR1C2,
SEMA6A, ZNF22, SIM2, FOXO4, NUP210, SPTB, DCHS2, PITX1, NECTIN1, HNRNPD, CPAMD8, STX16, MORN1, PYGM, PARM1, ABCA7, MICAL1, HNRNPU, ANK2, JARID2, C2CD3, GRID2, PIF1, POU3F1, ACTN2,
PAMR1, FAM43A, BAZ2A, TMEM52, ZNF589, ABCA9, FZD10, POU3F3, RUNX1T1, PRG2, C12orf42, EIF4EBP2, FAM117B, VAMP1, DEPTOR, MAMLD1, FOXN4, PMPCB, FLRT3, LACTB, CCNG2, RPL7A, DDX39B, CD24, PDE3B,
PHF8, C1QTNF7, CLCN5, ZNG1C, HRK, ATP2B3, CS, QNG1, TG, CLMN
